CTCFL
Homo sapiens, Harmonizome dataset CM4AI KOLF21J CRISPRi Gene Perturbation Atlas

CCCTC-binding factor (zinc finger protein)-like. CCCTC-binding factor (CTCF), an 11-zinc-finger factor involved in gene regulation, utilizes different zinc fingers to bind varying DNA target sites. CTCF forms methylation-sensitive insulators that regulate X-chromosome inactivation. This gene is a paralog of CTCF and appears to be expressed primarily in the cytoplasm of spermatocytes, unlike CTCF which is expressed primarily in the nucleus of somatic cells. CTCF and the protein encoded by this gene are normally expressed in a mutually exclusive pattern that correlates with resetting of methylation marks during male germ cell differentiation. Multiple alternatively spliced transcript variants encoding different isoforms have been found for this gene. [provided by RefSeq, Jun 2012] (NCBI Entrez Gene Database, 140690)

Set type: gene perturbation
Association: gene-gene perturbation associations by differential expression of gene A following perturbation of gene B
Measurement: gene expression by RNA-seq

Increased expression (269):
FAM3D, ATG9B, PRSS41, PDYN, PCDHB7, PKP1, OR2B6, CASP5, IFI44L, IL5RA, PDZD9, CCDC63, TSGA13, MUC6, PRLHR, CFHR3, HRH4, HMGCLL1, SPANXB1, TXLNB, OR52H1, ADGRE3, HEATR9, CELF6, MAGEA9,
CSH2, CCL5, PAX8, TMEM217, CPB1, CLEC5A, MAGED4, SOWAHB, TCP11, RUVBL1, TREML1, NAA11, CDK15, BMP3, C1orf141, PCDH8, CD300A, FCRL5, GPR20, TAL2, LMNTD1, HCRTR2, C11orf87, CXCL1, SFTPB,
TPSD1, C3orf22, SPHK1, ERAS, LRTM3, ODAD1, DDC, BNC1, RHCE, PKD2L1, RSPH4A, PAPOLB, CFC1, OR51M1, KCND3, GATA6, MYOCOS, TMEM271, DEFB109B, C4orf54, CIMAP1B, H3C13, H3-7, CFAP90, LHFPL7,
LY6L, MUCL3, ACP4, TEX46, PRDM7, SYT15, LTF, OR2A12, DNASE2B, SCRT2, MSX2, MSX1, PTP4A1, SLC22A25, LDHAL6A, CLIP4, SCN4A, TRIM60, ZNF575, IL5, ARHGAP15, PGLYRP1, SBSN, GLIPR1L2, CACNG2,
PIWIL3, FAM186B, ZNF257, PRRT4, TLR1, NHLRC1, GGT6, PTCRA, PRSS50, KLK7, SST, PAG1, GP1BA, RPA4, FNDC8, FBXL22, EPGN, C9orf57, ADIRF, MOB3C, TMEM86B, CHRNA6, APOL1, MLC1, KCNJ16,
CHRM4, NUTM2A, SPATA9, FBXO47, LRRC43, RTBDN, MKRN3, CAMK2A, VWA3B, GOLGA6C, TDRD10, WNT7B, MAMLD1, CCDC27, CYSLTR1, QNG1, GNA15, CYP26B1, TEKT1, MR1, NLRC3, IL1B, SV2B, DQX1, CXCR4,
CGB7, BIN2, KLLN, LMX1B, CYP17A1, HLA-DMB, ZC2HC1B, CD34, OR5A2, HLA-G, CSF1R, MMRN2, PCDHGA12, CXorf58, RPEL1, CHST5, AIPL1, ART4, CDRT15, SLC26A9, HIC1, HES2, PANO1, SDR42E2, PSMA8,
TAPBPL, ANGPTL5, IFITM10, B4GALNT1, ZMYND15, SLC17A8, TPTE2, VPS37D, DLX5, C17orf78, PRR35, CACNG3, SPNS3, VPREB3, TMPRSS13, LNPK, RRH, ZFP28, CRB2, LRMDA, PHF11, ZSCAN1, MSRB1, FAM171A1, CYSRT1,
SLC67A2, MTUS2, TIMMDC1, SEMA5A, SEC14L5, SERPINF2, MFSD1, DST, SP140, SYCP3, BTF3L4, KIAA0825, FUZ, ARL17B, TFCP2, CNTN3, ARSI, STMN1, STARD3, PALM2AKAP2, AFDN, STRN, VPS16, RAB11B, PTRH2,
ID4, FGFR3, CTNNB1, OGFOD2, SPATA20, STAC2, MBNL2, JPH2, NCR1, DDI2, PRR15, ZNF852, VWDE, PLPP6, ITPR1, EIF3I, PSMA6, C1orf50, DTYMK, XPO5, SBK1, SLC2A4, PSMB1, RPAP1, DAD1,
TBC1D7-LOC100130357, SLC16A12, DDIT4, YARS2, ZNF639, SMIM26, TUBE1, BORA, ARMC2, HADHB, EPRS1, UBE2L3, CCDC91, PPM1M, KIF5B, PIGP, MFAP1, CMTR1, MED18

Decreased expression (125):
- JHY (junctional cadherin complex regulator)
- PER1 (period circadian regulator 1)
- KCNK2 (potassium two pore domain channel subfamily K member 2)
- ZBTB12 (zinc finger and BTB domain containing 12)
- SMUG1 (single-strand-selective monofunctional uracil-DNA glycosylase 1)
- CYP2J2 (cytochrome P450 family 2 subfamily J member 2)
- FAM43B (family with sequence similarity 43 member B)
- SYTL3 (synaptotagmin like 3)
- MTMR11 (myotubularin related protein 11)
- BHLHE40 (basic helix-loop-helix family member e40)
- MPPED1 (metallophosphoesterase domain containing 1)
- MAGIX (MAGI family member, X-linked)
- CPED1 (cadherin like and PC-esterase domain containing 1)
- UAP1L1 (UDP-N-acetylglucosamine pyrophosphorylase 1 like 1)
- SULT1A2 (sulfotransferase family 1A member 2)
- HYPK (huntingtin interacting protein K)
- LURAP1L (leucine rich adaptor protein 1 like)
- LRRC66 (leucine rich repeat containing 66)
- SNAI2 (snail family transcriptional repressor 2)
- PLEKHG7 (pleckstrin homology and RhoGEF domain containing G7)
- SCARA5 (scavenger receptor class A member 5)
- TNMD (tenomodulin)
- ACTA2 (actin alpha 2, smooth muscle)
- XIRP2 (xin actin binding repeat containing 2)
- CRYZL2P-SEC16B (CRYZL2P-SEC16B readthrough)
- LRRK2 (leucine rich repeat kinase 2)
- CFAP61 (cilia and flagella associated protein 61)
- CTSO (cathepsin O)
- STRC (stereocilin)
- HPX (hemopexin)
- C10orf105 (chromosome 10 open reading frame 105)
- NACA2 (nascent polypeptide associated complex subunit alpha 2)
- ZNF624 (zinc finger protein 624)
- IGFBP3 (insulin like growth factor binding protein 3)
- ZMYM4 (zinc finger MYM-type containing 4)
- CLDND1 (claudin domain containing 1)
- PDE3B (phosphodiesterase 3B)
- ZCRB1 (zinc finger CCHC-type and RNA binding motif containing 1)
- PSME3IP1 (proteasome activator subunit 3 interacting protein 1)
- FCF1 (FCF1 rRNA-processing protein)
- DGKB (diacylglycerol kinase beta)
- ZC3H3 (zinc finger CCCH-type containing 3)
- AKR1C1 (aldo-keto reductase family 1 member C1)
- LPCAT3 (lysophosphatidylcholine acyltransferase 3)
- FPGT (fucose-1-phosphate guanylyltransferase)
- DDX6 (DEAD-box helicase 6)
- FCHSD2 (FCH and double SH3 domains 2)
- ZNF738 (zinc finger protein 738)
- NCK2 (NCK adaptor protein 2)
- FBXO24 (F-box protein 24)
- HTATIP2 (HIV-1 Tat interactive protein 2)
- FANCD2 (FA complementation group D2)
- KLF7 (KLF transcription factor 7)
- RAMP2 (receptor activity modifying protein 2)
- ANO9 (anoctamin 9)
- FOXP2 (forkhead box P2)
- HCK (HCK proto-oncogene, Src family tyrosine kinase)
- OSBPL7 (oxysterol binding protein like 7)
- OSCAR (osteoclast associated Ig-like receptor)
- IQUB (IQ motif and ubiquitin domain containing)
- HSD17B1 (hydroxysteroid 17-beta dehydrogenase 1)
- DCPH1 (damage control phosphatase 1)
- MAPRE1 (microtubule associated protein RP/EB family member 1)
- TMEM51 (transmembrane protein 51)
- BSN (bassoon presynaptic cytomatrix protein)
- MAT2A (methionine adenosyltransferase 2A)
- DOP1B (DOP1 leucine zipper like protein B)
- CYSTM1 (cysteine rich transmembrane module containing 1)
- WDR72 (WD repeat domain 72)
- ZNF214 (zinc finger protein 214)
- ABI3BP (ABI family member 3 binding protein)
- BBIP1 (BBSome interacting protein 1)
- OAS3 (2'-5'-oligoadenylate synthetase 3)
- A4GALT (alpha 1,4-galactosyltransferase (P1PK blood group))
- DRC2 (dynein regulatory complex subunit 2)
- TNFRSF1B (TNF receptor superfamily member 1B)
- SYNPO (synaptopodin)
- METTL24 (methyltransferase like 24)
- PFKM (phosphofructokinase, muscle)
- AMPD3 (adenosine monophosphate deaminase 3)
- CTCFL (CCCTC-binding factor like)
- MAGI2 (membrane associated guanylate kinase, WW and PDZ domain containing 2)
- TYMP (thymidine phosphorylase)
- RHOV (ras homolog family member V)
- SPTB (spectrin beta, erythrocytic)
- SOWAHD (sosondowah ankyrin repeat domain family member D)
- ZFTRAF1 (zinc finger TRAF-type and ring finger containing 1)
- ABHD17A (abhydrolase domain containing 17A, depalmitoylase)
- ZNF22 (zinc finger protein 22)
- PILRB (paired immunoglobin like type 2 receptor beta)
- KMT2C (lysine methyltransferase 2C)
- CDH9 (cadherin 9)
- EYA3 (EYA transcriptional coactivator and phosphatase 3)
- NBPF3 (NBPF member 3)
- C14orf39 (chromosome 14 open reading frame 39)
- MYO6 (myosin VI)
- KIF1C-AS1 (KIF1C antisense RNA 1)
- ATP6V1G2 (ATPase H+ transporting V1 subunit G2)
- SLC35A1 (solute carrier family 35 member A1)
- USP51 (ubiquitin specific peptidase 51)
- ANGPT2 (angiopoietin 2)
- MRPS24 (mitochondrial ribosomal protein S24)
- ZNF250 (zinc finger protein 250)
- AGBL2 (AGBL carboxypeptidase 2)
- FXN (frataxin)
- RASSF5 (Ras association domain family member 5)
- SNAPIN (SNAP associated protein)
- NRXN3 (neurexin 3)
- SMYD3 (SET and MYND domain containing 3)
- UTP4 (UTP4 small subunit processome component)
- ANGEL2 (angel homolog 2)
- CATSPERG (catsper channel auxiliary subunit gamma)
- PAQR8 (progestin and adipoQ receptor family member 8)
- KLHL28 (kelch like family member 28)
- RBFOX3 (RNA binding fox-1 homolog 3)
- MRPS5 (mitochondrial ribosomal protein S5)
- NOC2L (NOC2 like nucleolar associated transcriptional repressor)
- RAD23A (RAD23 nucleotide excision repair protein A)
- WASF1 (WASP family member 1)
- EIPR1 (EARP complex and GARP complex interacting protein 1)
- GCNT1 (glucosaminyl (N-acetyl) transferase 1)
- GRHL2 (grainyhead like transcription factor 2)
- NIT1 (nitrilase 1)
- ZFAND5 (zinc finger AN1-type containing 5)
- PLEKHH3 (pleckstrin homology, MyTH4 and FERM domain containing H3)
